Organism: Homo sapiens
Source: Enrichr library LINCS L1000 Chem Pert Consensus Sigs
Set type: genes differentially expressed after treatment with a drug or compound
Resource: https://maayanlab.cloud/sigcom-lincs/#/Download

Up-regulated or higher (244):
RGS5, MAGEB2, ST6GAL1, SPOCK1, PRRG4, BANF1, SERPINA1, CST3, IGF2BP3, MGP, PLAC8, IKZF1, A2M, RAD23B, ANXA3, DMTN, EFNA1, B4GALT6, ERG, GALNT12, EPCAM, MAP7, HS3ST1, KRT19, STEAP1,
PDAP1, ADD3, DKK1, CLCA2, CYBA, JPT1, PKP3, AHNAK, SIRAL2, IMPA2, PLK1, COL1A2, AHSG, LTF, GLUL, S100A12, ALDH5A1, EMP3, NPC2, GNAI1, PGD, MTUS1, HNRNPA0, GLB1L2, ALDH1A1,
SLC25A37, LTA4H, DIXDC1, TARP, OXA1L, ITGAE, IARS2, SLC44A4, GNA11, LTBP3, MSRB2, CD151, ANXA6, ACAT1, KLF10, TESC, LEF1, OPN3, SERPINB9, SFRP1, LAMB1, NHERF1, CRYM, RASA4, OAT,
MPZL2, ACSM3, SERPINA3, CDC42, R3HDM4, APOBEC3B, ITGB1BP1, DLST, SPARC, GSTP1, SPINT2, NEFM, UQCRH, E2F2, IFITM1, AMFR, CREB3L2, TARBP1, EIF2S3, SHC1, SLC2A5, PNMA1, FYB1, ANXA1, EXOSC4,
HAVCR1, PHLDA1, PROM1, BTG1, TEX10, RNASET2, BAD, LYL1, PEG3, MLLT11, RHCG, FUCA1, MAX, NR3C1, SULT1C2, DCTD, FERMT1, MSMB, PCP4, SORBS2, KYNU, NRIP3, ALDH1A2, CLEC11A, FGFR3,
TMEM131L, FGF13, ZNF274, IQGAP2, RUFY3, SRC, LILRA2, NME4, AP2M1, UBE2S, ITGA6, DLK1, HOXC6, BPGM, ID1, SULT1A1, EIF5A, CDH2, RDH11, MRPL23, AP1S1, PITX1, SH3TC1, CFI, SNCA,
NRGN, RAB3B, RNASE2, SLC4A1, SPP1, CIAO3, SSBP1, TBX3, UBXN6, CPOX, FGG, KRT18, CHPT1, SLC6A8, SLC15A2, CSGALNACT1, SERINC5, DNTT, ASRGL1, WWTR1, COCH, NASP, STAR, APOA2, NT5DC2,
SMAGP, MALL, GNPTAB, TBL1XR1, KIF20A, HBZ, SLC2A4RG, GYPC, VCAN, SPTBN1, BSG, ALDH2, ERAP2, PSAP, SPRR3, YME1L1, APLP2, XK, SIRT3, NUDT9, SORL1, NEDD8, ABHD10, VNN1, AKR1C3,
MRPL3, AFP, NLRP2, ACP1, P2RX5, AGPS, VAMP8, FXYD2, HIRA, AKAP7, RNH1, FN1, ATP6V1D, RNASE6, SLC3A1, ZSCAN31, CLIC3, PRKCB, RHOB, TSPAN5, DGLUCY, RNF130, PRKCA, BMP4, PLIN3,
DHCR7, GPC3, LDB2, DEAF1, MZT2A, GULP1, CAPRIN1, VSNL1, LRIF1, NPY, SELL, DHRS3, NR2F2, MPO, PDP1, SMURF2, CKB, CDC123, HLTF

Down-regulated or lower (247):
ABCA8, ABCC3, ACKR3, ACSS3, ACTG2, ADAMTS5, ADGRG2, ADGRL2, ADH1B, ADIPOQ, ADIRF, AGAP1, AMDHD2, AMIGO2, ANK2, ANOS1, AOX1, AQP3, ARMC9, ARNT2, ARPP19, ASMTL, ASS1, ATP1A2, ATP2A3,
BCAT1, BHLHE41, BHMT2, BIRC3, BRD4, BTG3, C1R, C1S, C3, CA2, CADM1, CALML5, CANT1, CARMIL1, CCL4, CD40, CDKN2A, CFB, CHAC1, CHD7, CHGB, CHI3L1, CHN1, CLEC3B, CLGN,
CLIC5, CNPY3, CNR1, COL11A1, COL9A2, COMP, COQ8A, CSF1, CSF2RB, CSRP1, CTH, CTSK, CUTA, CXCL11, CXCL14, CXCL5, CXCL6, CXCL9, CYP1B1, DCLK1, DCN, DDAH1, DDX3Y, DEGS1, DENND1B,
DKK2, DNAJA3, DPP4, DSC1, DSP, DST, EDNRB, EFEMP1, EFNB2, EGR2, EGR3, EIF1AY, ELF4, ELOVL4, EMP2, EXT1, FBP1, FCER1A, FKBP11, FLG, FRZB, FTH1, FUT1, GBP1, GBP2,
GDI1, GNAS, GREM1, GRIA2, HOPX, HSPA13, HTRA1, IDE, IDO1, IFI27, IFI44L, IFIT3, IL11RA, IL1R1, IL32, IL6, INA, INHBB, INSM1, IRS2, ITGAV, JMJD6, KDM5D, KLHL41, KRT17,
KRT7, L1CAM, LDOC1, LGR5, LIF, LMCD1, LMO3, LPCAT1, LPL, LRIG1, LRP8, LRRC15, MAST2, MEST, MKNK1, MLPH, MMP3, MPDZ, MT1F, MT1M, MTRR, MUC16, MX1, MXRA5, NAT1,
NCOA2, NEK3, NELL2, NNMT, NPY1R, NRCAM, NVL, NXN, OASL, OBSL1, PAPSS2, PAX6, PCK1, PCSK1, PDE4DIP, PDZD2, PDZRN3, PERP, PLEKHM1, PLIN1, PLPP3, PNP, PPA1, PPL, PRELID3B,
PSAT1, PSMB9, PTGER4, PTPRN2, PTX3, PYCARD, RAB33A, RAB9A, RAP2A, RASIP1, RET, RGS16, RHOBTB3, ROBO1, RPS27L, RPS4Y1, RPS6KA2, RTN1, RTN2, RUNX3, S100A2, SAMD4A, SCGB2A2, SDC1, SDC4,
SERPING1, SHOX2, SLAMF1, SLC12A2, SLC20A1, SLC25A14, SLC30A1, SLC38A1, SLC39A14, SLC39A8, SLC7A1, SLN, SNAI2, SNX7, SOX13, SST, ST6GALNAC2, SUV39H1, SYT11, TEAD1, TENT4A, TENT5A, TFF3, TGDS, TGFBR3,
TMEM176A, TMEM176B, TMPRSS3, TNC, TNIP1, TOX, TPBG, TRIM36, TRIO, TUBB2B, TWIST1, TXNDC9, UGGT2, VCAM1, VDR, VEGFA, WDR19, WSB1, WWC3, XBP1, ZNF217, ZNF331

Gene list: Varespladib
